Organism: Homo sapiens
Source: Enrichr library LINCS L1000 Chem Pert
Set type: genes differentially expressed after treatment with a drug or compound
Resource: https://clue.io/

Up-regulated or higher (95):
- KCNJ5 (potassium inwardly rectifying channel subfamily J member 5)
- ITPR1 (inositol 1,4,5-trisphosphate receptor type 1)
- ACD (ACD shelterin complex subunit and telomerase recruitment factor)
- IARS2 (isoleucyl-tRNA synthetase 2, mitochondrial)
- RELB (RELB proto-oncogene, NF-kB subunit)
- NOTCH1 (notch receptor 1)
- BATF (basic leucine zipper ATF-like transcription factor)
- APMAP (adipocyte plasma membrane associated protein)
- PGM5 (phosphoglucomutase 5)
- PPIA (peptidylprolyl isomerase A)
- KLHDC8A (kelch domain containing 8A)
- NRG1 (neuregulin 1)
- IFNA14 (interferon alpha 14)
- PATJ (PATJ crumbs cell polarity complex component)
- KCNMA1 (potassium calcium-activated channel subfamily M alpha 1)
- FOXC2 (forkhead box C2)
- ITGB5 (integrin subunit beta 5)
- APAF1 (apoptotic peptidase activating factor 1)
- CDH3 (cadherin 3)
- CEP85 (centrosomal protein 85)
- COPS8 (COP9 signalosome subunit 8)
- IMPDH1 (inosine monophosphate dehydrogenase 1)
- IGF2R (insulin like growth factor 2 receptor)
- SOS2 (SOS Ras/Rho guanine nucleotide exchange factor 2)
- ANK2 (ankyrin 2)
- PPP1R14B (protein phosphatase 1 regulatory inhibitor subunit 14B)
- NABP1 (nucleic acid binding protein 1)
- IL22RA1 (interleukin 22 receptor subunit alpha 1)
- BAZ2A (bromodomain adjacent to zinc finger domain 2A)
- HUNK (hormonally up-regulated Neu-associated kinase)
- IGFALS (insulin like growth factor binding protein acid labile subunit)
- UBR7 (ubiquitin protein ligase E3 component n-recognin 7)
- NRXN3 (neurexin 3)
- COL4A3 (collagen type IV alpha 3 chain)
- NPRL3 (NPR3 like, GATOR1 complex subunit)
- ADH5 (alcohol dehydrogenase 5 (class III), chi polypeptide)
- FBXO9 (F-box protein 9)
- KCNK5 (potassium two pore domain channel subfamily K member 5)
- TCTN1 (tectonic family member 1)
- PLCE1 (phospholipase C epsilon 1)
- ID4 (inhibitor of DNA binding 4)
- IGHM (immunoglobulin heavy constant mu)
- DUSP11 (dual specificity phosphatase 11)
- PTPRC (protein tyrosine phosphatase receptor type C)
- MARS1 (methionyl-tRNA synthetase 1)
- H2BC8 (H2B clustered histone 8)
- UCP3 (uncoupling protein 3)
- COCH (cochlin)
- POU3F2 (POU class 3 homeobox 2)
- CEP76 (centrosomal protein 76)
- DYNC2LI1 (dynein cytoplasmic 2 light intermediate chain 1)
- ISG20L2 (interferon stimulated exonuclease gene 20 like 2)
- ICAM2 (intercellular adhesion molecule 2)
- GABPB1 (GA binding protein transcription factor subunit beta 1)
- JAG2 (jagged canonical Notch ligand 2)
- C2CD5 (C2 calcium dependent domain containing 5)
- SLC27A3 (solute carrier family 27 member 3)
- ZWINT (ZW10 interacting kinetochore protein)
- NPAS2 (neuronal PAS domain protein 2)
- CYP2E1 (cytochrome P450 family 2 subfamily E member 1)
- CPD (carboxypeptidase D)
- CLCNKB (chloride voltage-gated channel Kb)
- SYNRG (synergin gamma)
- BNIP3 (BCL2 interacting protein 3)
- KAZN (kazrin, periplakin interacting protein)
- MTCL1 (microtubule crosslinking factor 1)
- CARMIL1 (capping protein regulator and myosin 1 linker 1)
- TM9SF1 (transmembrane 9 superfamily member 1)
- CEP97 (centrosomal protein 97)
- ALDH1A2 (aldehyde dehydrogenase 1 family member A2)
- PDGFRL (platelet derived growth factor receptor like)
- COPS7B (COP9 signalosome subunit 7B)
- GJB3 (gap junction protein beta 3)
- RGS9 (regulator of G protein signaling 9)
- HUS1 (HUS1 checkpoint clamp component)
- MAT2A (methionine adenosyltransferase 2A)
- SFRP1 (secreted frizzled related protein 1)
- TAPBPL (TAP binding protein like)
- IFI44L (interferon induced protein 44 like)
- MPP3 (MAGUK p55 scaffold protein 3)
- MPZL1 (myelin protein zero like 1)
- MAP7D1 (MAP7 domain containing 1)
- KRT31 (keratin 31)
- INTS9 (integrator complex subunit 9)
- DNMT1 (DNA methyltransferase 1)
- CDHR1 (cadherin related family member 1)
- PPFIBP2 (PPFIB scaffold protein 2)
- HNRNPA3 (heterogeneous nuclear ribonucleoprotein A3)
- NRIP3 (nuclear receptor interacting protein 3)
- DBH (dopamine beta-hydroxylase)
- CSK (C-terminal Src kinase)
- ASRGL1 (asparaginase and isoaspartyl peptidase 1)
- INF2 (inverted formin 2)
- ERLIN1 (ER lipid raft associated 1)
- JMJD7 (jumonji domain containing 7)

Down-regulated or lower (37):
ZYX, BAHD1, ADGRB3, ARPP19, MACF1, BTC, BFAR, BGN, ZSCAN16, ESS2, HLTF, ZZEF1, AQP1, AHNAK, LAMA3, CHST3, ZSCAN12, RALGDS, ADRB3, CIB2, RETREG2, RXYLT1, HLF, AKR1C1, SATB1,
CAMK2A, BABAM2, AP1M2, ATXN7L1, RFC5, DCAF8, ARHGEF2, CCND3, GPATCH8, ACTC1, HNRNPH2, GTF2E2

Set: CPC006 HT115 6H-pimozide-10.0
